# LJP005 MCF7 3H-NVP-BEZ235-0.12

Organism: Homo sapiens
Source: Enrichr library LINCS L1000 Chem Pert
Set type: genes differentially expressed after treatment with a drug or compound
Resource: https://clue.io/

Up-regulated or higher (79):
IDE PAN2 GNG11 VCAM1 CADM1 ACKR3 KCNE4 VTCN1 TAC1 TNS3 IGF1R TTC28 NRIP1 DACT1 PNMA2 CCDC28A GZMA TRDV3 ADGRG2 NRN1 INTS3 NEAT1 KMO MAN1A1 PRKCH
TCIM PDGFD PCSK1 SPART PON2 TSC22D3 BTBD3 HMGN3 HSPA13 RABGAP1L DCLK1 AMIGO2 KLF9 GTPBP8 MDFIC CITED2 LXN THBS2 PLCB1 QPCT FZD6 CXCL14 DNAJC12 ATM TRD
AGTR1 GZMK GADD45B ARID5B TXNIP TBC1D31 FCGR1BP CDK19 ADAM12 DKK2 LRRC17 ARID4B ZIC1 CLEC2B DAPK1 CP TSPAN12 PDGFC NR3C1 C3 PLIN2 FKBP14 LYPD1 MGP DEPP1
ANK3 ENPEP HBP1 PECAM1

Down-regulated or lower (48):
ADRB2, ANXA3, CAMK2N1, CAPG, CD9, CDC25A, CEBPA, CHPT1, CKB, COL4A5, CTSG, DEFB1, EIF1AY, EIF5A, ELANE, FABP5, FAS, GATA2, GLUL, GOLM1, GREB1, IGFBP2, KNG1, KRT5, MMP9,
MT1E, NKX3-1, NOP56, PALLD, PARM1, PFKP, PI3, RGS2, RHOF, RPP38, RPS4Y1, RPS6KA2, RRS1, SCGB2A1, SERPINB3, SERPINB5, SERPINF1, SF1, SFN, SLC44A4, SRSF6, UTP14A, WASHC4
